Set: GPR110 knockdown 96h HT29
Species: Homo sapiens
Database: Enrichr library L1000 Kinase and GPCR Perturbations
Set type: genes differentially expressed after knockdown, knockout, mutation or overexpression of the named gene
Resource: https://clue.io/

Up-regulated or higher (300):
DOCK6, TBX2, CPM, MAP4, VPS41, HOXD3, MRTFA, HOXA7, NPTXR, SETD2, ECH1, INPP5K, POF1B, CBLB, SQOR, CLBA1, CPT2, PFKFB2, ANP32B, WDTC1, POLH, DLX2, TNPO3, ZNF324B, ZFPL1,
SNRNP70, RAB31, CYP2B6, ANKZF1, PCDHA5, FAM153A, FZD8, DNAL4, KIF5C, MVP, H4C2, SLC20A2, OR51E2, MT1G, FRS3, TFPT, HNF1B, EFNA4, GSTZ1, FKBP14, DKFZP434A062, ADARB2, EGF, SHC3, LOC100507424,
KCNK5, AVIL, RARB, EIPR1, ZNF211, CYP2C8, MEGF8, BBC3, LCK, PLEKHO2, TNFRSF9, SKIC3, LOC339290, LOC100506571, NIPAL2, IBTK, ESRP2, IL4R, TSC22D4, KNOP1, RFPL3, SEPTIN4, MRPS10, BAZ2A, FSTL4,
LTA, EIF3A, GOLGA1, MAP4K1, STRN, PRKD1, ERI2, SAFB, HR, H2AC16, PCDHB17P, TRPV5, MAS1, NID2, C11orf16, MAP1A, CDH6, GPN2, GYS2, HUWE1, ULBP1, TMEM160, CPVL, AMBN, RAP1GAP,
SMPD3, CACNA1E, NDUFAB1, HOXB5, GOLIM4, NDOR1, RRP1, NEMF, TRAPPC6A, HGC6.3, SPN, SEMA7A, SEC63, EBF2, PDE2A, ZC3H15, PRDM8, FUT3, SV2C, TTPAL, ST20, CLEC1B, CFI, MATN1, CRYBB2P1,
ILRUN, RNF185, IPO8, ATP5MC3, DPH2, CDC40, NUP42, SLC12A3, KRT75, FOXN3, ATP6AP1, ZNF263, MAK, SARDH, INO80B, MAPKAPK2, SERPINA3, RPS8, SCN10A, GNAO1, ADRA2C, FGF18, PRPF6, IQSEC3, THRB,
UNKL, FSCN2, WDR59, LRRC61, H2AC15, RNLS, GRM1, PDE1B, LZTS1, PRMT2IP, FAM3A, CDKAL1, RALYL, BCR, SLA, IGLV6-57, OSBPL7, KRT37, BBOX1, MYF5, PCDHGC3, CDX2, EXPH5, SIL1, GFRA2,
ADGRL1, PROZ, CSF2RA, KLHL28, BRD7, HRG, S1PR1, MINK1, PDE3A, G6PC1, ATP5ME, SIRT7, PSME3IP1, CDH3, PHGDH, AANAT, LINC01558, B3GALT5, OSBP, PIWIL2, SCT, CLIC2, POLE3, SNU13, RXRB,
IQGAP1, PCDH17, CDH19, SCP2, TSC22D3, TOP3A, CHMP1B, LIPE, GORASP2, NCK1, NFATC3, HOXB9, SLC6A5, BAK1, CC2D1A, POFUT2, PEF1, GSK3A, CEACAM8, ZMYM3, IL16, GPR37, TACR1, BIN3-IT1, GFER,
SSR2, GP1BB, GEMIN2, HMGA1, FAM76A, VPS11, ACVR1B, MVB12B, HSPG2, HOXA3, KRT83, GATD3, ABCD4, PCIF1, NUDT21, KIF3B, UBXN1, APOL2, RPL22, SCUBE3, GBX1, ENTPD5, HLA-DRB6, TLX3, EIF4G3,
SRPRA, SLCO1B1, HADHA, MTFR1, OMG, AMN, BCL2L2, DNAJB12, LOC399904, KCNIP2, COBLL1, SAMD14, TBX4, LZTS3, ITGAX, UBFD1, ARF4, RO60, EGFL6, IL21, OR3A3, GNAI1, DHDDS, LEP, HNRNPH3,
TMEM140, TMPRSS2, CAPN5, PEX5, PHYHIP, TOX4, MAPK4, RECQL5, CD27, TEC, HTR3B, ABHD6, PPIEL, CD2, SH3GL3, ELL, CRYBA2, CENPT, MT1E, BRAF, POLR1C, SQSTM1, PPFIA2, COLEC12, CTLA4

Down-regulated or lower (300):
NPAS3, DYNC1LI1, IER3, SLC25A14, C1QTNF1, KBTBD4, SSRP1, NCAM2, NSFL1C, CEACAM4, PAQR4, PPP1R12A, SIRT3, USP27X, APOBEC3G, CCR10, ROR1, NAA60, CYLC2, ZW10, DCUN1D4, GRIA4, LSM4, EEF1E1, RPL27,
EIF3F, RPL19, IVNS1ABP, FAF2, FYCO1, HRAS, KDM5A, PA2G4, MST1R, PRRG2, UBA52, UFD1, CDKL5, MNAT1, DTL, EDDM3A, KCNC3, ZNF75D, QTRT2, MYO3A, ATXN3L, QSER1, LRRC75B, PSMD1, AMOT,
PLSCR1, NUDCD3, EFCC1, MCHR1, C22orf46P, RPL41, GNGT1, DSCC1, RPS10, DEFB126, PPP1R2C, OCEL1, ZNF257, ODF1, LRIT1, KCTD5, ERCC4, DNAI4, DR1, CHAT, NSUN6, PPP1R10, MFN1, MDH1, TMF1,
KDM4D, CD33, DNM1, OAZ2, METTL13, RPS18, PLEKHG6, GLRA1, DGKE, LINC00328, GAS2L1, NR2F6, ZFY, PNMA2, RTF1, PLP2, HDC, USP11, SLC9A6, MED21, OR1G1, TTLL4, GSTA3, PITX2, SOX30,
NELFE, EMILIN2, RAB15, GAPDH, RPLP1, VPS28, RPIA, CFP, COA7, H2AP, IFT46, ERGIC3, SPRING1, POLR2J, TAFAZZIN, PRKRIP1, ORC6, ST3GAL4, CDC25B, SMG7-AS1, RITA1, EXOG, RPS27A, IFNAR2, RREB1,
RUVBL2, SPANXC, SPATS2L, LRRC42, GPR75, PISD, ANKRD7, COLGALT1, SEPTIN9, COA1, RHOBTB2, PDLIM7, IPO5, GTF2H1, PTCD3, GAD2, PIAS3, SCLY, EHMT2, CR1, TIMM17A, SRY, LARP4B, HGH1, IHH,
QRSL1, RAB8A, EEF2KMT, XRCC6, HFE, INPP1, SLC5A4, GPR15, VPS26C, RPL7A, ZNF205-AS1, ADH5, GPN3, TACC1, GABRA3, PNLIP, PLA2G2E, SMCP, ONECUT1, NME8, KYAT1, INSL3, RPS27, ADH7, INTS14,
RPL23A, CEP76, CAPZA1, CENPM, S100A10, PIP5K1A, GRIK4, SPC25, MTMR1, IGHMBP2, TEX261, MOK, NCSTN, ERN1, TRRAP, PPIAL4A, DDX19A, SAE1, ZNF440, PDC, DYNLT1, CBL, DNM1L, PAX3, MLX,
PTBP1, NIN, CEP135, MPL, RLF, HR44, MEPE, GPR50, DPY19L2P2, NEUROD1, ZFP64, CNOT9, SMG6, CDC20, CUL3, RINT1, DIRAS2, NPR2, SLC5A6, WAC, RORB, ZNF14, RPS13, COL8A2, FBXO5,
KRTAP5-9, S100G, EXO1, PDHA2, RASA3, NR2C1, NECTIN2, SUV39H2, BTN2A1, MED31, WASHC4, OPRM1, FBLN5, RPL9, H2AZ1, ADAM19, SUMO1, GP5, CD300A, OCM2, MAGEB4, GTF2E2, ADAM30, ASTE1, SLC25A17,
CANT1, PCID2, PDS5B, EIF4G2, SDHB, TRAV8-3, STK25, PRPSAP1, SMIM7, SPACA1, CNGA3, SPIDR, PRPF8, NCAPH, TNKS, DUOX1, RPS24, ZNF221, FOXRED2, APOH, SH3BGR, ABT1, YARS2, SCN3A, ADAM7,
TAF6L, DDX47, FASTKD2, RP2, TRIM26, FSHR, IGHV5-78, DLC1, LGALS8, MLPH, CACNB3, CT62, IFNA1, NCKAP1, KIR3DX1, NDC1, MDH2, ZNF35, RNF40, ADAM11, PIK3R3, N4BP2L2-IT2, GNAI2, ZNF174, RAMP3
